# Abnormal Arealization Sotos-Like Syndrome-Associated GSE138153 1

Organism: Mus musculus
Source: Enrichr library RNAseq Automatic GEO Signatures Mouse
Set type: genes differentially expressed between conditions of a GEO RNA-seq study

Up-regulated or higher (250):
1810030O07Rik, A3galt2, A930004D18Rik, Abcd4, Abracl, Actrt3, Adam23, Agbl4, AI314180, Alox12, Amy1, Ankrd63, Ap1g2, Apold1, Arhgap36, Arsg, Atp1b2, Avil, B330016D10Rik, Babam2, Bex3, Bmper, Btg2, Cacnb2, Cadps2,
Card19, Cav2, Ccdc150, Ccdc33, Cd101, Cd79a, Cdkn1c, Celsr2, Cfap20dc, Cldn12, Cmtm3, Cnot12, Cntnap2, Comtd1, Cpe, Crat, Crybb3, Ctsb, Dbi, Dbx1, Dcst2, Ddx5, Dhrs4, Dleu7, Dll3,
Dnajb14, Dnajc1, Dnhd1, Dok7, Dtna, Dusp10, Dusp26, Rho, Eef1b2, Efhd1, Egln3, Eif4e3, Emilin2, Eno1, Epb41l3, Evpl, Ezr, Fam171b, Fam184a, Fbxl22, Fbxo36, Fhl1, Flnc, Foxo4, Fzd7,
Gas2, Gdpd2, Gja1, Gm17081, GM20425, Gm3173, Gm37317, Gm7336, Gng12, Gnpda1, Gpr156, Gpr176, Gpr27, Gpr55, Gpr62, Gpt2, Gramd1c, Gspt2, Ngb, H2-Q7, Hhipl2, Hook1, Hpse, Hs6st2, Hspa9,
Hsph1, Htatip2, Ifitm2, Igsf8, Ikzf1, Inha, Ints10, Itgb3, Kcne5, Kcnip1, Kdm3a, Khdc4, Klhdc8a, Ksr1, L3mbtl3, Lair1, Lama5, Lamp5, Larp1b, Ldha, Lemd1, Lgi2, Litaf, Lmod1, Lonrf1,
Lonrf3, Lpl, Lratd2, Ly6e, Macir, Maob, Mfap4, Mfsd2b, Mid1ip1, Mmp14, Morn1, Mpp4, Msh5, Msn, Mt1, Mt2, Mttp, Mycbpap, Necab2, Nefl, Nfe2l2, Nfic, Nova1, Npm1, Odc1,
Olig3, Opn3, P2rx3, P4ha2, Pabpc1, Palld, Pcdhac2, Pcdhga12, Pcdhgb7, Pde5a, Pdlim1, Pgk1, Pgpep1, Phgdh, Pitrm1, Pja1, Pnldc1, Poglut3, Pou4f1, Ppp1r14a, Ppp1r14c, Ppp1r1a, Ppp1r3d, Prdx6, Prkcd,
Prkg2, Prob1, Ptpn3, Pwwp3a, Pygl, Pyroxd2, Qsox1, Rab36, Rhobtb1, Rassf4, Ro60, Rpap3, Rpl22l1, Rplp1, Rps12-ps3, Rtl5, Rufy4, Rwdd3, Sdc2, Sec14l1, Sel1l3, Serpinc1, Sfr1, Sh2d4b, Shoc2,
Skida1, Slc16a8, Slc17a9, Slc38a2, Slc7a7, Slitrk5, Smarcd2, Smpdl3a, Snapc5, Socs2, Spata6, Speg, Spon1, Srxn1, Sspo, Stk26, Suclg2, Susd1, Syt9, Tbc1d4, Tbl1xr1, Thnsl2, Timp3, Tkt, Tlr2,
Tmem132e, Tmem191, Tox2, Tpd52, Trmt9b, Tshr, Tubb2a, Txnl4a, Ufsp1, Ugt8a, Uncx, Uspl1, Vcam1, Vill, Vim, Vinac1, Vstm2b, Wipf3, Wnt7a, Xkr5, Ywhaz, Yy2, Zdhhc2, Zfp467, Zwint

Down-regulated or lower (250):
Chd5, Asb13, Thap3, Nlrp5-ps, Gm13615, Carhsp1, Mef2c, Pcdhb18, Vstm2a, Pianp, Efemp2, Eme2, Col2a1, Shd, Ppp3ca, Slc2a4, Hs3st1, Zfp110, Shisa7, Diras1, Iqcc, Zc3h7b, Rspo3, Nrp2, Wbp1,
Rps12, AU041133, Tgfb3, Cfap210, Tmod2, Zswim9, Ankzf1, Pcdhb12, Nptx1, Dvl1, Tapbp, Pcdhb19, Pcdhga5, 3110053B16Rik, Nrp1, Gm10123, Wdr97, H2ac25, Klc3, AW146154, Dock3, Cnih2, Setd2, Zfp369, Rnf225,
Fstl5, Ccdc28b, Hook2, Zfp125, Gng7, Sema5a, Arhgdig, Ca14, Rtn2, Gtf2h3, Pex6, Zfp606, Ppp1r1b, Myl6b, Pcdhb10, Snx15, Matk, Pcdhga3, Epha5, Dnajc5, Hip1r, Tuba4a, Zfp141, Zfp672, Pcdhb9,
Zfp560, Usp11, Msrb1, Hspb6, Pcdha2, Zfp551, Mxra8, Abcb9, Zfp773, Pcdha5, Fndc10, Pigg, Pcdhb20, Syngr3, Zfp316, AI987944, Proser3, Cxcl11, Cacna1i, Lix1l, Lbhd1, Pcdhb6, Taf7, Cdh6, Pcdhb15,
St8sia4, Gm21811, Zfp58, Tmem44, Gm14325, Zfp788, B4galt7, Crlf2, Gm12788, Zbtb3, Adgrl3, Crtc1, Gipr, FUT10, Tmod4, B3galt6, Tm7sf2, Cd68, Dynlt1a, Nadk, Pcdh7, Shc3, Mtmr11, Gm14418, Ccdc166,
Cenpv, Zfp612, C1qtnf4, Sstr1, Tnrc6b, Mapk12, Nutf2, Thsd7b, Rftn2, Pcdhb17, Pcdhb8, Ephb1, Zfp27, Zfp113, Pcdhb22, Sdf2l1, Gm14296, Kctd7, Cab39l, Aoc2, Ptprz1, Cbarp, Zfp747l1, Sptbn2, Rec8,
Endov, Usp49, Tbc1d15, Zfp51, Lrrn3, Uqcrb, Alcam, Abcg4, Asl, Pcdhga1, Zfp955b, Epha6, Atosa, Zfp781b, Foxred2, Mid1, Mlc1, Prrt2, Efnb2, Zfp329, Ntrk3, Zfp955a, Tatdn3, mt-Nd2, Rnf208,
Ccdc106, Meaf6, Sh2b2, Brinp1, Arxes2, Hjurp, 5730507C01Rik, Itgb1bp2, Gm26587, Camk2n2, Praf2, Pcdhb7, Bmi1, Pcdhb4, Pcdh17, Slc25a29, Pdcl, Lingo3, Cdkn2c, Zfp865, Pitpnm1, Mcrip1, Lrp1b, Pcdhb2, Camkv,
Trim37, Dzip1, Pcdha3, Myc, Frmd5, Arhgef7, Pcdhb16, Cdh10, B430203G13Rik, Chrm2, Clcn4, Bbs1, Gm14295, Zfp873, Ift140, Rprm, Ltbp4, Zfp418, Csdc2, Dbndd1, Pcdhga2, Gm5784, Bcan, Zik1, mt-Nd4l,
Zfp784, Pcdha4, Def8, Tdrkh, Maneal, Thbs3, Cited2, Pcdhb11, Gm20482, B3galt2, Fbxl16, Med22, Kcnc3, Foxc2, Flrt2, Adat2, H1f0, Dis3l, Rlbp1, Tent5a, Pramel12, Zfp729b, Rgs8, Tmsb15b1, Pcdhb21

Study: GSE138153
